Gene list: GPR112 knockdown 96h HCC515
Species: Homo sapiens
Database: Enrichr library L1000 Kinase and GPCR Perturbations
Set type: genes differentially expressed after knockdown, knockout, mutation or overexpression of the named gene
Resource: https://clue.io/

Up-regulated or higher (300):
ABCC9, ADAM10, ADAMTS9, ADCYAP1, AKTIP, ALDH3B2, ANKRD10, APBA1, AQP3, ARL2BP, ARMH3, ASNSD1, ASRGL1, ATF7, ATF7IP, ATG7, ATP5F1C, AVL9, AXIN1, BAZ2B, BCL2, BCL7B, BCL7C, BMP1, BORCS6,
BTK, BTRC, C11ORF48, CACTIN, CARD14, CARD8, CCDC15, CCNA1, CCT6A, CD4, CDC6, CDK20, CEP295, CERS6, CHRNA6, CKLF, CLPP, CNOT4, CNTLN, COPZ1, COQ10B, CPSF1, CRISP1, CRYGD, CSH2,
CTSH, CTTN, CWC25, CYP2B6, DAPK3, DBR1, DCAF17, DCAF7, DCHS2, DCP2, DDHD2, DEFB1, DENND2D, DFFB, DGKZ, DNM1, DPF3, DYM, DYRK1A, EEF1A1, EIF1, EIF3K, ELOA2, ENGASE, EPPIN,
ERC1, ERCC2, ERCC6L, ERG28, EXTL3, F2RL2, FAM224A, FAM53B, FBXL15, FGFBP1, FRY, FSCN2, FSHB, FUT7, GABRD, GGA1, GGCT, GID4, GLB1, GNA11, GOLPH3L, GORASP2, GRIP1, GTF2IRD1, GUSBP11,
GZMB, HAND1, HAT1, HAUS5, HDAC3, HIKESHI, HLA-F-AS1, HMGCR, HMGN1, HMGXB3, HMOX1, HNRNPUL1, HOXA5, HRH1, HRH4, HSP90AA1, HSPB1, HTR2B, HUS1, IFNA16, IGKV1-5, IGLL3P, IL19, IPO7, IQSEC3,
ISOC2, KCNC3, KCTD5, KDELR1, KHDRBS1, KIF14, KIFBP, KIFC1, KIR2DS5, KLHL18, KRTAP4-7, LAMTOR2, LCOR, LINC00588, LINC01565, LMTK1, LOC100134713, LOC644450, LSM14A, MACF1, MCF2, MDH2, MEAF6, MED18, MED24,
MEX3D, MFAP1, MFSD11, MIA2, MOGS, MORF4L1, MORF4L2, MRPL33, MS4A6A, MSL3, MSX1, MTMR14, MUC4, MVD, MVK, MYH4, NCOR2, NDE1, NELFB, NEUROD2, NF1, NFKB2, NOL4, NPHS2, NRF1,
OGA, OPRD1, OR12D2, OR3A3, OR7E24, PAK1, PCSK1N, PDC, PDZK1IP1, PEX7, PFN2, PIK3R3, PIN4, PIP4K2B, PITPNB, PKDREJ, PLK4, PLSCR4, PMCH, PMCHL1, PNN, POLR2B, POT1, PPARD, PRELID3A,
PRMT2IP, PROC, PRPF3, PTPN22, PTPRJ, PTTG2, QSER1, QTRT1, RAB11FIP5, RAB4B, RAD21L1, RAD51, RALGDS, RARS2, RBM12, RBMS2, RCC1, RGS3, RIPK2, RNF126P1, RPL13A, RPL19, RPL23A, RPL41, RPL7,
RPRM, RPS14, RPS15A, RPS18, RPS6KA4, RRAS, RRBP1, RTEL1, RXRA, SAMD14, SAMD4A, SCAI, SCAMP2, SCAMP3, SCO2, SEC22A, SEC31B, SH2D3C, SHMT2, SKP1, SLC25A22, SLC25A31, SLC25A37, SLC34A2, SLC35E1,
SLC49A3, SLC7A1, SLIT1, SLTM, SMIM8, SNAPC2, SNHG32, SNX3, STAM2, STIMATE, STX2, SUPT5H, SYMPK, SYP, SYT5, TACC1, TAF15, TAS2R8, TBCB, TCF4, THTPA, TIMELESS, TLCD3A, TMUB2, TOP2B,
TRAK2, TRGV5, TRIB2, TRMT2B, TSPAN32, TSPAN9, TTF1, TUBGCP3, U2AF2, UBOX5, UBXN8, VEZT, WDR45B, XKR8, YIPF2, ZFR, ZNF142, ZNF146, ZNF34, ZNF471, ZNF576, ZNF652, ZNF668, ZNF696, ZNF780B

Down-regulated or lower (300):
TSSK2, ST20, HS2ST1, AUNIP, AKIRIN2-AS1, DYNC2H1, SIRT4, RELA, RGS13, TRPC3, LRPPRC, THAP3, LIMK2, AJAP1, COPB2, AGRP, UTP25, NPHP4, ESRRB, LOC730101, DALRD3, ACAP2, SOCS2, H1-1, GJA3,
HDGF, ADRA1A, RBMY2FP, CTAGE11P, KRT37, CACNA1E, PHACTR4, SPACA1, SEMA4G, FAM186A, TLX2, PP14571, PSPN, PACS1, FAM215A, PLXNB3, MRPS14, ATP1A2, LMOD1, MYO7B, UNC93A, NPAP1, LPAL2, ZNF205-AS1, MKRN3,
DYNC2LI1, PPWD1, DOT1L, KCNJ10, TTI2, H2AZ2, MTSS2, TFDP3, ADAM22, NCR1, CRHR2, CC2D1A, KCND1, GRID2, MSR1, RAB28, SOX14, DR1, FBXO24, GUK1, FAM182B, CDC20, KIR3DX1, IGF2R, SIGLEC9,
PCYT1B, SARDH, PCDHA2, KRT12, DUSP6, IL17A, DNAJB12, DNAJC16, LDB3, HOXB8, CEP162, MLLT10, HRC, UBC, HNF4A, FKBP1B, ONECUT1, MEAK7, CLK3, GEMIN8, GATA1, CPT1A, ODF1, LAP3, KIF25-AS1,
ITGA2B, RAB40AL, TCEAL2, SCN5A, POU6F2, ZNF155, CYBRD1, MYCNOS, POU6F1, APC2, CATSPERG, GPR137, MYH15, HTR4, C9ORF38, IL9R, CYP39A1, KMT2D, MPL, OBSCN, UBXN4, SCNN1D, MED14, STAG1, ZCCHC10,
TEX13A, RPL3L, AKAP4, PLLP, SEMA3C, ANKRD53, LENEP, SERPINE1, AANAT, ABHD6, ABCF2, ETV3, ATP6V0A4, SUPT20H, RAD17, CHORDC1, MS4A2, AMPD1, NRG1, FAM149B1, RALGAPA1, TLN2, CACNB1, CRYBB1, MTA2,
NTN1, OSBPL7, ST8SIA2, CLCN2, TP53BP1, CACNA1S, NPBWR2, ELAC2, TAB1, PRDM5, NECTIN1, MTF2, DSCAM, BFSP2, AZGP1P1, ASIC4, DGCR11, OSM, GTPBP1, BMPR1A, POP1, MTNR1A, IGHA1, ABCC6, TMEM238L,
WNT1, YPEL1, H6PD, AKAP6, DDB1, FSCN3, FHL2, KANK1, RBFA, BMP8A, SEMG2, EDAR, WTAP, NSUN7, SAGE1, SRY, GPR132, IFT54, SIRT5, PPARA, USP2, PLA2G3, GRIA3, TULP2, HPS1,
CAPN11, TSSK1B, PCDHA5, GPR27, ST8SIA3, SPAG11A, PCIF1, TRAIP, TNNI3K, GABRQ, SMCP, DLG3, FOXE3, SLC22A1, SLC13A1, SEMA3D, NEUROG2, SEMG1, PACC1, RAI1, PHF3, FBXO21, FCN2, DUSP21, TEX10,
SRC, RAB3GAP2, LPCAT4, TPR, TUBB7P, EPB41L1, GHSR, MTFR1, HNRNPK, POU4F3, PCCA, OXT, MAP2K1, ACOT11, WDR55, INTS7, MSX2, RXFP3, GLYR1, PPIEL, ZMYND10, SLC1A7, ZNF484, HNF4G, H2AC25,
C22orf31, TDRD12, SMYD3, LOC220077, KDM1A, SSPN, PHAF1, GRM7, RPS4X, ABTB2, STX1A, KRT31, CA14, CNNM1, RPL28, TMEM135, TSHR, SLC52A1, FANCC, REL, PASK, SCAPER, ARHGEF9, FBXL18, POU3F4,
SHANK1, SPAG11B, INTS14, CCT8L2, PIGC, SHH, SEC14L4, FOXL1, KIR3DL1, DGKB, NHLH2, HESX1, GRIK4, RERE, AKAP3, RANBP10, ABCC3, THNSL1, PGAM1, HS6ST1, CCAR2, TLR3, CRACDL, TACR3, OPRL1
